# CPC019 MCF7 6H-BRD-K10143126-10.0

Organism: Homo sapiens
Source: Enrichr library LINCS L1000 Chem Pert
Set type: genes differentially expressed after treatment with a drug or compound
Resource: https://clue.io/

Up-regulated or higher (36):
EXT1, CBFA2T2, INPP4A, PRB1, CDK16, CYP2A7, G6PC2, ZNF821, GFUS, ASB8, CEP104, HSPH1, NKAPD1, ZNF862, TCF20, MVB12B, ENSA, ITIH4, L1CAM, LLPH, ITCH, KDM3A, ABI2, ZNF91, GOLGA2,
CEP76, CRADD, ZNF83, EDEM1, MELK, JCHAIN, TGM2, MLEC, PSMB5, CALCRL, ATP6V0A1

Down-regulated or lower (44):
CRB1, ACSF2, ANK1, PIN1, BLOC1S1, PAN2, KLK13, ALDH6A1, AIMP1, CDC27, NALF2, ATP6V0E1, ARMH3, CCDC81, CLN3, CAPZB, CCNH, ACAA2, B4GALT4, ERAP1, ANK2, CD164, ATAT1, BBX, ADSL,
AMZ2, IFNA2, AGPAT1, CYP2E1, HESX1, GBX2, COPZ2, ATP2B3, CEP85, HBB, AHCYL2, BMP8A, GULP1, DR1, COPS8, ADAM18, COPZ1, LST1, GABRP
